# SKIC8

Organism: Homo sapiens
Source: Harmonizome dataset CM4AI KOLF21J CRISPRi Gene Perturbation Atlas
Set type: gene perturbation
Association: gene-gene perturbation associations by differential expression of gene A following perturbation of gene B
Measurement: gene expression by RNA-seq

SKI8 subunit of superkiller complex (NCBI Entrez Gene Database, 80349)

Increased expression (312):
POLM, GOLGA6B, SULT2A1, TMIE, CCDC13, GABRR3, FAM43A, C2CD4B, MROH7, PLB1, PLAC8, CLRN1, DPF3, CFHR3, TAS2R46, KCNH1, OR2AG1, SLC25A41, LRRC74B, SLC24A4, DCAF12L1, DUSP28, NYAP1, ABCC9, TMPRSS5,
H3C4, PWWP3B, MISP3, BORCS6, GDPD3, C2orf72, NSG2, SIRPB2, CLEC19A, FAM167A, SYT15B, SH2D6, CCDC63, NME8, IRF2-DT, PEAR1, RASSF10, MS4A4A, GPR52, SLC26A4, PI16, DHDH, CX3CL1, TNFRSF6B, BTLA,
TENT5D, ZNF467, HES3, TNFSF15, GJB1, AADACL3, PAX8, TDRD6, RGPD1, TTPA, LGI1, COL15A1, LRRC66, BFSP2, ACOT12, PRDM16, CAPS, ETV2, CACNG1, GADL1, CXCL1, CEP295NL, FAM240A, GDNF, SCNN1G,
MUSK, TAL1, LYNX1, CFAP144, C11orf86, FBLN7, SLC39A4, TNFSF9, DNAJC5G, PDF, PCDHGC3, NPIPB7, ZAR1L, PABPC1L2B, TMOD1, C1QL3, TBX3, ZAN, ELFN2, SCIMP, DNASE2B, FAM107A, CLVS1, ABCC11, TMOD4,
IGSF22, PROC, C10orf53, MYL10, RASD1, LOC114841035, KCND3, F5, SLC22A8, SP140, COL6A6, SCN10A, CES3, P2RY6, TSSK4, CCDC198, GPR75, ZNF287, AJM1, CFAP100, LRRD1, FGF20, MPIG6B, HBA2, FAM3D,
PHF24, TNFRSF17, NECTIN4, CATSPERH, H1-6, CCN3, PCDHA5, IZUMO4, ATP13A5, RS1, VEGFD, DEFB131B, NMUR1, CSTA, LPAR5, SLITRK1, P2RX1, PLA1A, ACTR3C, MMP3, CYP4Z1, RNF222, GLT6D1, SFRP4, DCDC2B,
RHCG, SCNN1D, DMRT1, B4GALNT1, SLC6A20, ALOX15B, TBC1D28, NUTM1, AMIGO1, CYP2C18, DEFB4A, LCT, AKR1B15, ADORA1, PLET1, GP1BB, ESAM, COX6A2, MPZL2, ENTPD3, ALOXE3, PPP1R14C, TBC1D21, RTN4RL1, IL37,
ANPEP, ICAM2, ERVV-2, CNR2, MEIS1, MS4A12, CLEC18A, MRGPRX3, MEIG1, TPH1, CCDC78, CCDC87, GOLGA8M, CCDC170, LRRC46, NYX, AKR7A3, PADI1, PGM5, MOS, CLCNKA, MAPK8IP2, MOG, MMP19, FLRT3,
TMEM215, IFI35, CCNI2, GSC2, DUOX1, CFAP70, VSTM5, ZNF432, ALKBH6, DGKI, HSP90AB1, ZW10, DCAF13, ZNF497, POU6F1, NPIPA6, C1QTNF6, C2CD4C, IRF7, NELL1, GPD1L, P3H2, MRTFA, HM13, DYNLT2B,
NCEH1, ART5, PDZRN3, CLTA, STRA6, PCGF1, FANK1, ID2, ZNF738, NDE1, UBE3D, DROSHA, ZBTB2, HNRNPC, TJAP1, TSPOAP1, ZNF260, NR1D2, ABHD17B, PFN1, ZNF280B, RAB21, ADISSP, CD81, RWDD4,
TMEM14B, NPHP4, SAP18, DEF8, TPI1, TASP1, ZSWIM6, VPS28, CSGALNACT2, CCDC194, FTL, H3-3A, SNX2, MYADML2, DNAH2, RAB9A, H1-1, GFY, FUS, PDAP1, IRGQ, BUB3, MIGA2, LIAS, BRI3,
PDCD6, IMMP1L, XKR8, ADARB1, TPRA1, RPS26, SSB, CDK5, LRRC57, NAP1L3, SFMBT1, TUBA1B, MEAK7, NPM1, ASL, CEP250, ZNF28, BSG, TSPYL2, UBE2K, WDR70, CASP2, CCDC12, ERAL1, LIPT1,
OFD1, MED23, ZMAT4, EXOC1, PSMD12, CTNNA1, TTC7B, MICA, ZC3H18, EIF3G, YAE1, BZW1

Decreased expression (147):
- CHST1 (carbohydrate sulfotransferase 1)
- COL7A1 (collagen type VII alpha 1 chain)
- CALY (calcyon neuron specific vesicular protein)
- C1QL1 (complement C1q like 1)
- TIRAP (TIR domain containing adaptor protein)
- TMEM200B (transmembrane protein 200B)
- LYSMD1 (LysM domain containing 1)
- HSPB2 (heat shock protein family B (small) member 2)
- SLITRK3 (SLIT and NTRK like family member 3)
- SEMA7A (semaphorin 7A (JohnMiltonHagen blood group))
- ABCA12 (ATP binding cassette subfamily A member 12)
- BTK (Bruton tyrosine kinase)
- CD7 (CD7 molecule)
- CAPN14 (calpain 14)
- ASIC1 (acid sensing ion channel subunit 1)
- BIK (BCL2 interacting killer)
- NCR3LG1 (natural killer cell cytotoxicity receptor 3 ligand 1)
- HORMAD2 (HORMA domain containing 2)
- RAC2 (Rac family small GTPase 2)
- CPLX1 (complexin 1)
- DNAJA4 (DnaJ heat shock protein family (Hsp40) member A4)
- MMP28 (matrix metallopeptidase 28)
- CD38 (CD38 molecule)
- TNS2 (tensin 2)
- ATF5 (activating transcription factor 5)
- ARSI (arylsulfatase family member I)
- C10orf95 (chromosome 10 open reading frame 95)
- TRAM1L1 (translocation associated membrane protein 1 like 1)
- NOS2 (nitric oxide synthase 2)
- CCDC68 (coiled-coil domain containing 68)
- SLC13A5 (solute carrier family 13 member 5)
- LCNL1 (lipocalin like 1)
- ADRA2B (adrenoceptor alpha 2B)
- PLCL1 (phospholipase C like 1 (inactive))
- DNAI7 (dynein axonemal intermediate chain 7)
- DSC3 (desmocollin 3)
- TERB1 (telomere repeat binding bouquet formation protein 1)
- FMO1 (flavin containing dimethylaniline monoxygenase 1)
- PIWIL4 (piwi like RNA-mediated gene silencing 4)
- HTR1E (5-hydroxytryptamine receptor 1E)
- ANKDD1B (ankyrin repeat and death domain containing 1B)
- PDE1B (phosphodiesterase 1B)
- LRRC3 (leucine rich repeat containing 3)
- MAP3K19 (mitogen-activated protein kinase kinase kinase 19)
- STOML1 (stomatin like 1)
- VAMP5 (vesicle associated membrane protein 5)
- PARP12 (poly(ADP-ribose) polymerase family member 12)
- YJEFN3 (YjeF N-terminal domain containing 3)
- SNX33 (sorting nexin 33)
- SFT2D3 (SFT2 domain containing 3)
- TMEM107 (transmembrane protein 107)
- SEMA3A (semaphorin 3A)
- EDARADD (EDAR associated via death domain)
- B4GALNT4 (beta-1,4-N-acetyl-galactosaminyltransferase 4)
- CNN3 (calponin 3)
- KCP (kielin cysteine rich BMP regulator)
- REEP6 (receptor accessory protein 6)
- ZNF570 (zinc finger protein 570)
- CRLF1 (cytokine receptor like factor 1)
- LRRC17 (leucine rich repeat containing 17)
- COQ10A (coenzyme Q10A)
- NRP1 (neuropilin 1)
- NIBAN1 (niban apoptosis regulator 1)
- RPL37A (ribosomal protein L37a)
- NDST2 (N-deacetylase and N-sulfotransferase 2)
- PSMC3 (proteasome 26S subunit, ATPase 3)
- EMSY (EMSY transcriptional repressor, BRCA2 interacting)
- DOT1L (DOT1 like histone lysine methyltransferase)
- PDIA4 (protein disulfide isomerase family A member 4)
- ZNF488 (zinc finger protein 488)
- PURG (purine rich element binding protein G)
- THOC7 (THO complex subunit 7)
- PCBP2 (poly(rC) binding protein 2)
- ACTG1 (actin gamma 1)
- SPART (spartin)
- RIMS2 (regulating synaptic membrane exocytosis 2)
- SLAIN1 (SLAIN family member 1)
- USH2A (usherin)
- ZNF626 (zinc finger protein 626)
- TRIM21 (tripartite motif containing 21)
- WDR53 (WD repeat domain 53)
- FERMT1 (FERM domain containing kindlin 1)
- ANKRD18A (ankyrin repeat domain 18A)
- OXNAD1 (oxidoreductase NAD binding domain containing 1)
- FBXO3 (F-box protein 3)
- ATL3 (atlastin GTPase 3)
- SDF4 (stromal cell derived factor 4)
- EFNB2 (ephrin B2)
- ADCY8 (adenylate cyclase 8)
- PELI1 (pellino E3 ubiquitin protein ligase 1)
- PER2 (period circadian regulator 2)
- JARID2 (jumonji and AT-rich interaction domain containing 2)
- CDH12 (cadherin 12)
- MMS22L (MMS22 like, DNA repair protein)
- ADPRH (ADP-ribosylarginine hydrolase)
- SBK2 (SH3 domain binding kinase family member 2)
- RFESD (Rieske Fe-S domain containing)
- MPZL3 (myelin protein zero like 3)
- GLRA1 (glycine receptor alpha 1)
- SNCG (synuclein gamma)
- TCF4 (transcription factor 4)
- NOS1AP (nitric oxide synthase 1 adaptor protein)
- DLG2 (discs large MAGUK scaffold protein 2)
- NUDCD2 (NudC domain containing 2)
- ITPR1 (inositol 1,4,5-trisphosphate receptor type 1)
- H2BC17 (H2B clustered histone 17)
- RASL11B (RAS like family 11 member B)
- HEBP1 (heme binding protein 1)
- TMEM234 (transmembrane protein 234)
- S100A4 (S100 calcium binding protein A4)
- AK9 (adenylate kinase 9)
- LTO1 (LTO1 maturation factor of ABCE1)
- TNNI3 (troponin I3, cardiac type)
- AKAP10 (A-kinase anchoring protein 10)
- MFSD6 (major facilitator superfamily domain containing 6)
- MRPL37 (mitochondrial ribosomal protein L37)
- LZTS2 (leucine zipper tumor suppressor 2)
- NUFIP1 (nuclear FMR1 interacting protein 1)
- ZNF616 (zinc finger protein 616)
- DKK3 (dickkopf Wnt signaling pathway inhibitor 3)
- FAM193A (family with sequence similarity 193 member A)
- PARP8 (poly(ADP-ribose) polymerase family member 8)
- RPL7L1 (ribosomal protein L7 like 1)
- RABL3 (RAB, member of RAS oncogene family like 3)
- SLC1A5 (solute carrier family 1 member 5)
- ADAM23 (ADAM metallopeptidase domain 23)
- N4BP3 (NEDD4 binding protein 3)
- AK4 (adenylate kinase 4)
- ATXN7L1 (ataxin 7 like 1)
- TASOR (transcription activation suppressor)
- MMP11 (matrix metallopeptidase 11)
- ACOT13 (acyl-CoA thioesterase 13)
- TNKS (tankyrase)
- DHTKD1 (dehydrogenase E1 and transketolase domain containing 1)
- PAWR (pro-apoptotic WT1 regulator)
- BST2 (bone marrow stromal cell antigen 2)
- GPX8 (glutathione peroxidase 8 (putative))
- ZNF415 (zinc finger protein 415)
- RGN (regucalcin)
- COL24A1 (collagen type XXIV alpha 1 chain)
- AGFG2 (ArfGAP with FG repeats 2)
- RPL6 (ribosomal protein L6)
- GLE1 (GLE1 RNA export mediator)
- SLC35F5 (solute carrier family 35 member F5)
- CDIN1 (CDAN1 interacting nuclease 1)
- PPL (periplakin)
- PRPF6 (pre-mRNA processing factor 6)
